Hodgkin lymphoma CID 148177 human GSE31059 sample 2494
Homo sapiens, Enrichr library Drug Perturbations from GEO

Study: GSE31059
Set type: genes differentially expressed after treatment with a drug or compound
Resource: http://www.ncbi.nlm.nih.gov/geo/

Up-regulated or higher (302):
AARS1 ACAT2 ACLY ACSS2 ACTR2 ADCY3 AKR1D1 AKT1 ALKBH5 AMY1C ANXA1 ANXA2 ANXA5 AP1M1 ARID3B ARPC1B ARPC3 ASNS ATP2B4 ATP5F1EP2 ATP5MC2 ATP6V1B2 BACC1 BOLA3 BZW2
CALM1 CALM2 CAP1 CCL5 CCNI CCT8 CD151 CD163L1 CD74 CDKN1A CEBPB CKS1B CLCN7 CLEC16A CLIC1 CNOT11 COMMD3 COQ10B CORO1A COX6B1 COX6C COX7A2 COX7C COX8A CS
CSRP1 CSTB CTDSP2 CTNNA1 DAZAP2 DBI DCTN2 DDX1 DDX18 DENND11 DHCR7 DNAJB11 DNASE2 DOCK2 DPYSL3 DUSP1 DUSP5 EBP EEF2 EHD1 EIF1 EIF3D EIF3E EIF3F EIF4A1
ELF4 EMC4 EPRS1 ERGIC3 ERP29 EVA1A EZR F2R FAF2 FASN FDFT1 FERMT3 FLOT2 FNBP1 GARS1 GBP2 GLRX5 GNAS GNS GOT1 GPR15 GSTK1 GTF2E2 HCLS1 HELZ2
HEXB HLA-A HLA-DMA HMGCR HMGCS1 HMGN1 HOPX HSP90AB1 HSP90B1 HSPA8 IFITM2 IMP4 INSIG1 IRF5 ISG20 ITGB7 ITPR3 JTB JUN JUND KLF13 KLF6 KRTCAP2 LAMP1 LARS1
LASP1 LDLR LOC606724 LRRC74BNL LSM7 MAD2L2 MAT2A MCUB MDH1 MDH2 MEPCE MICOS13 MKRN1 MLLT6 MOCOS MRPL53 MRPS15 MYH9 MYL12B MYL6 NAP1L4 NAXE NDUFA12 NDUFA3 NDUFB5
NDUFS7 NDUFS8 NDUFV2 NME1-NME2 NOP10 NPC1 NPC2 ODC1 ORC6 OSM OSTCP2 OSTF1 PABPC1 PARP4 PCBP1 PDCD6 PDE4C PEX2 PGD PHLDA1 PIEZO1 PITX1 PLEKHM2 PLPBP POGK
POLR2F PPP1CC PPP1R11 PPP1R18 PPP2R1A PPP3R1 PRDX5 PRF1 PRICKLE4 PRNP PRR13 PSAT1 PTPN1 PTRH2 RAB5B RAB7A RACK1 RALGDS RASAL3 RHOC ROCK2 ROMO1 RPA2 RPL12 RPL13AP6
RPL17 RPL18 RPL18A RPL22 RPL26 RPL27 RPL31 RPL32 RPL36 RPL38 RPL41 RPLP1 RPN1 RPS12 RPS18 RPS2 RPS26P11 RPS27A RPS5 S100A10 SCD SDF2 SEMA4D SERF2 SHMT2
SLC20A1 SLC25A1 SLC25A23 SLC25A3 SLC39A1 SLC3A2 SLIRP SMAP2 SNAR-A1 SND1 SNRPB2 SNRPD2 SNX17 SNX5 SPATA20 SPATS2L SPPL2A SQSTM1 SRF SRRT SS18L2 SSU72 STING1 STK4 STYXL1
SUN2 SURF4 SUZ12 TACC1 TAF15 TAGLN2 TECR TFRC TIMP1 TM7SF2 TMBIM6 TMED3 TMEM14A TMEM230 TMEM97 TMOD1 TOMM7 TPP1 TPT1 TRAM1 TRIB3 TRPV2 TSEN15 TST TTC4
TUBA1A TUBA1B TUBB3 TUG1 TXLNA TYMP UBB UBC UBE2A UCK2 UFC1 UNC50 VAMP5 VARS2 VDAC1 WARS1 WASHC1 WBP2 WDR1 WRAP73 YARS1 YWHAB YWHAH YWHAZ ZBTB32
ZFAND5 ZNHIT1

Down-regulated or lower (298):
ABCF1 ACTB ADAM8 AK2 ALDH9A1 ALDOA ALKAL2 ANKRD37 AP2S1 ARCN1 ARL2 ATP5F1A ATP5F1B ATP5PD ATP5PF ATP6V1F AURKB BANF1 BATF BATF3 BCKDHA BCKDK BHLHE40 BOLA2 C11ORF48
C1QBP CCNA2 CCNB2 CCR7 CCT2 CD247 CD70 CDCA7L CENPV CFL1 CHCHD10 CHEK1 CIRBP CKLF CLEC2D CLECL1 CLNS1A CMTM7 COX17 COX4I1 COX5B COXFA4 CSNK2B DAD1 DARS1
DDA1 DDIT4 DNAJC8 DRAP1 DYNC1H1 ECHS1 EDF1 EEF1G EIF3K EIF4A3 EIF4B EIF4H EMP3 ENO1 ENO2 EPN1 ESYT2 ETFA EVL FARS2 FARSB FAU FBL FGGY FKBP1A
FSCN1 GAPDH GATAD2A GINS2 GJC1 GLTP GMDS GNB1 GOT2 GPI GPR137 GPX4 GTF3A H2AC18 H2AC20 H2AC6 H2BC12 H3-3A H3P6 H4C3 HDAC1 HDGF HLA-DPA1 HNRNPA2B1 HNRNPD
HPCAL1 IFITM1 IL2RA ILF2 IMPA2 IMPDH2 INSIG2 JMJD8 JUNB KAT14 KHSRP KPNB1 LDHA LITAF LOC728554 LONP1 LSM1 LSM2 LSM4 MAIP1 MAL MANF MAP2K2 MAPKAPK3 MCM2
MCM3 MGST3 MIF MMS19 MRGBP MRPL14 MRPL20 MRPL33 MRPL36 MRPL37 MRPL51 MRPL54 MRPS10 MSH3 MSN MTCH1 MYL12A MYL6B MYLIP NARF NCALD NDUFA1 NDUFA11 NDUFB11 NDUFB8
NDUFS5 NEDD8 NFKB1 NFKBIA NOL7 NPM3 NUCB1 NUDC NUP37 OAZ1 OXSR1 PA2G4 PAFAH1B3 PAICS PATL1 PCBP2 PCCB PDXP PFKFB4 PFN1 PGAM1 PGAM4 PGK1 PIK3R2 PIM1
PIM2 PLAAT3 PLAAT4 PLIN2 PLOD2 POLE4 POLR2H PPIH PPP1R14B PPP2CA PRDX1 PRDX3 PRDX6 PRELID1 PRMT1 PRPF31 PSMB2 PSMB3 PSMD7 PTBP1 PUF60 RAB5IF RAB8A RALB RANBP1
RBMX RPL10A RPL13AP20 RPL13AP3 RPL15 RPL19 RPL24 RPL27A RPL35 RPL35A RPL6 RPL9 RPLP2 RPS10 RPS11 RPS16 RPS17 RPS19 RPS20 RPS21 RPS6KB2 RRM1 RTF2 RYBP S100A6
SAE1 SARNP SDHB SEC61G SERPINB6 SLC25A39 SLC2A3 SLC75A1 SLC7A5 SMARCA4 SMIM43 SNORA62 SNORA7B SNRNP40 SNRPB SNRPF SNRPG SOD1 SOWAHC SPCS1 SPOP SRM SRP14 SRRM1 SRRM2
SRSF9 STAT1 STAT5A STIP1 SUMO3 TALDO1 TAP1 TAX1BP1 TBCA TENT4B TFDP1 THOC7 TIMELESS TMEM147 TMEM256 TMEM258 TMEM87A TMSB10 TNFRSF14 TNIP1 TOMM40 TPI1 TRAPPC4 TRMT112 TRPT1
TRRAP TUBA1C TXNDC17 UBE2M UQCRQ UROS USP39 USP5 VDAC3 VEGFB VKORC1 WAS WDR18 WDR54 XYLT2 YJU2B YTHDF1 YWHAQ ZIC2 ZMAT2 ZNF395 ZNF486 ZNF581
